CPC006 SNUC4 6H-piplartine-10.0
Homo sapiens, Enrichr library LINCS L1000 Chem Pert

Set type: genes differentially expressed after treatment with a drug or compound
Resource: https://clue.io/

Up-regulated or higher (91):
AAK1, ABI2, AGPAT5, AKR1B1, ANK1, APOE, ASAP2, ASRGL1, AURKA, BAP1, BTD, C11orf71, C5, C6orf62, CACNG4, CCDC59, CCL17, CCL25, CD80, CEP104, CHD8, CILP, CMAS, CNOT3, CNOT8,
CYLD, DICER1, DKFZP434A062, DMAC2, DNTTIP2, DOCK6, DRD1, EIF2B3, ETV2, FAM135A, FBXO24, FN1, FSD1, GATA2, GPR137B, H2BC8, HDC, HSP90B1, HSPH1, HTR5A, HUNK, IFI44L, IGFBP1, IL13RA1, IL22RA1,
INVS, JMJD7, KAT7, KBTBD2, KCNK15, KDM4C, KHDRBS3, KIAA0319, KLHL20, KLHL9, MARS1, MELK, MPP3, MSX1, NPAS1, NPRL3, NR0B1, NR0B2, NREP, PHGDH, PKP3, PPM1G, PRCP, PRY, PSG3,
PTK2B, RAC2, RNF34, RTN3, SH3BP5, SLC27A3, SOS2, STX1A, TGM2, TJAP1, TM4SF1, TRIM13, UBE2C, UBQLN2, VAMP2, WASHC4

Down-regulated or lower (68):
- ABCF3 (ATP binding cassette subfamily F member 3)
- ABHD2 (abhydrolase domain containing 2, acylglycerol lipase)
- ACO2 (aconitase 2)
- ACTL7A (actin like 7A)
- ADAMTS7 (ADAM metallopeptidase with thrombospondin type 1 motif 7)
- AHNAK (AHNAK nucleoprotein)
- AK2 (adenylate kinase 2)
- AKR1C1 (aldo-keto reductase family 1 member C1)
- ALDH9A1 (aldehyde dehydrogenase 9 family member A1)
- ALDOA (aldolase, fructose-bisphosphate A)
- AP3S2 (adaptor related protein complex 3 subunit sigma 2)
- APOC4 (apolipoprotein C4)
- AQP1 (aquaporin 1 (Colton blood group))
- ARHGAP35 (Rho GTPase activating protein 35)
- ARHGEF15 (Rho guanine nucleotide exchange factor 15)
- ARID5B (AT-rich interaction domain 5B)
- ASMT (acetylserotonin O-methyltransferase)
- ATXN7L1 (ataxin 7 like 1)
- AZI2 (5-azacytidine induced 2)
- B4GALT7 (beta-1,4-galactosyltransferase 7)
- BAHCC1 (BAH domain and coiled-coil containing 1)
- BRCA2 (BRCA2 DNA repair associated)
- CALR (calreticulin)
- CALU (calumenin)
- CAMSAP1 (calmodulin regulated spectrin associated protein 1)
- CASP10 (caspase 10)
- CCDC33 (coiled-coil domain containing 33)
- CCL18 (C-C motif chemokine ligand 18)
- CDC5L (cell division cycle 5 like)
- CLEC1B (C-type lectin domain family 1 member B)
- CLN5 (CLN5 lysosomal BMP synthase)
- COPB2 (coat protein complex I subunit beta 2)
- CRB1 (crumbs cell polarity complex component 1)
- CRYZ (crystallin zeta)
- CUL5 (cullin 5)
- CYFIP2 (cytoplasmic FMR1 interacting protein 2)
- CYLC1 (cylicin 1)
- CYP3A43 (cytochrome P450 family 3 subfamily A member 43)
- DHRS2 (dehydrogenase/reductase 2)
- DHX9 (DExH-box helicase 9)
- DNAJC15 (DnaJ heat shock protein family (Hsp40) member C15)
- DNAJC4 (DnaJ heat shock protein family (Hsp40) member C4)
- EPRS1 (glutamyl-prolyl-tRNA synthetase 1)
- FERMT2 (FERM domain containing kindlin 2)
- FOXG1 (forkhead box G1)
- GATA1 (GATA binding protein 1)
- GATA3 (GATA binding protein 3)
- GNA11 (G protein subunit alpha 11)
- GPC4 (glypican 4)
- HOXA11 (homeobox A11)
- KCNN4 (potassium calcium-activated channel subfamily N member 4)
- LILRA5 (leukocyte immunoglobulin like receptor A5)
- MGRN1 (mahogunin ring finger 1)
- MMP1 (matrix metallopeptidase 1)
- PHKB (phosphorylase kinase regulatory subunit beta)
- PPP1R17 (protein phosphatase 1 regulatory subunit 17)
- PPP2R5D (protein phosphatase 2 regulatory subunit B'delta)
- PTPRO (protein tyrosine phosphatase receptor type O)
- RFX5 (regulatory factor X5)
- SLC25A16 (solute carrier family 25 member 16)
- SMNDC1 (survival motor neuron domain containing 1)
- SPATA6 (spermatogenesis associated 6)
- SPATA7 (spermatogenesis associated 7)
- TBC1D31 (TBC1 domain family member 31)
- TMEM94 (transmembrane protein 94)
- TNFRSF4 (TNF receptor superfamily member 4)
- UTP25 (UTP25 small subunit processome component)
- VAV3 (vav guanine nucleotide exchange factor 3)
